BRD-U33728988_-666_HA1E_6.0_h_10.0_um
Homo sapiens, Harmonizome dataset LINCS L1000 CMAP Signatures of Differentially Expressed Genes for Small Molecules

Set type: small molecule perturbation
Association: gene-small molecule associations by differential expression of gene following small molecule perturbation
Measurement: gene expression by L1000 assay

Increased expression (54):
- 1060P11.3
- ADAMTS5 (ADAM metallopeptidase with thrombospondin type 1 motif 5)
- AKR1C3 (aldo-keto reductase family 1 member C3)
- AMOTL2 (angiomotin like 2)
- AREG (amphiregulin)
- ARID4B (AT-rich interaction domain 4B)
- ARID5B (AT-rich interaction domain 5B)
- ATG14 (autophagy related 14)
- BCL6 (BCL6 transcription repressor)
- BTG1 (BTG anti-proliferation factor 1)
- CD44 (CD44 molecule (IN blood group))
- CD55 (CD55 molecule (Cromer blood group))
- CHI3L1 (chitinase 3 like 1)
- CHIC2 (cysteine rich hydrophobic domain 2)
- CHRDL1 (chordin like 1)
- CYP1B1 (cytochrome P450 family 1 subfamily B member 1)
- DPP4 (dipeptidyl peptidase 4)
- DST (dystonin)
- DUSP6 (dual specificity phosphatase 6)
- EGR2 (early growth response 2)
- ESR1 (estrogen receptor 1)
- GBP2 (guanylate binding protein 2)
- GULP1 (GULP PTB domain containing engulfment adaptor 1)
- HLA-DQA1 (major histocompatibility complex, class II, DQ alpha 1)
- HLA-DQB1 (major histocompatibility complex, class II, DQ beta 1)
- HSD17B2 (hydroxysteroid 17-beta dehydrogenase 2)
- IGF1 (insulin like growth factor 1)
- IKBKB (inhibitor of nuclear factor kappa B kinase subunit beta)
- IRF9 (interferon regulatory factor 9)
- IRS1 (insulin receptor substrate 1)
- KAT6B (lysine acetyltransferase 6B)
- KYNU (kynureninase)
- LOC100505650
- MAF (MAF bZIP transcription factor)
- NGRN (neugrin, neurite outgrowth associated)
- NRIP1 (nuclear receptor interacting protein 1)
- OSR2 (odd-skipped related transciption factor 2)
- PDE4B (phosphodiesterase 4B)
- PIK3R1 (phosphoinositide-3-kinase regulatory subunit 1)
- QPCT (glutaminyl-peptide cyclotransferase)
- RARRES2 (retinoic acid receptor responder 2)
- REV3L (REV3 like, DNA directed polymerase zeta catalytic subunit)
- RNF144A (ring finger protein 144A)
- SLC24A3 (solute carrier family 24 member 3)
- SLC38A1 (solute carrier family 38 member 1)
- TCN1 (transcobalamin 1)
- TFAP2C (transcription factor AP-2 gamma)
- TIPARP (TCDD inducible poly(ADP-ribose) polymerase)
- TMEM158 (transmembrane protein 158)
- TPD52L1 (TPD52 like 1)
- TXNIP (thioredoxin interacting protein)
- TXNL4B (thioredoxin like 4B)
- WEE1 (WEE1 G2 checkpoint kinase)
- ZFAND6 (zinc finger AN1-type containing 6)

Decreased expression (55):
ADD3, ADH5, AK1, AUTS2, C6orf62, CANT1, CDC42, COX11, CRIP1, CSRP1, CTBP2, CYB5A, DDC, DNAJA1, DNAJB1, DOK4, EIF5A, EMP3, FABP5, FKBP9, FOXF1, G3BP1, GPRC5A, HSPA1A, HSPA2,
HSPA6, HSPA8, ID1, ID2, ID3, INPP5A, KAZN, KRT4, MAB21L2, MLLT11, PCTP, PDLIM2, PI3, PLBD1, RAB31, RALGDS, RCAN2, RPL27A, RPS11, S100A2, SDC2, SLC16A3, SLPI, SORBS3, STXBP1,
TIMP3, TLCD3A, TPM4, TSKU, UCHL1
